Set: Oxaliplatin-8 mg/kg in Saline-Rat-Kidney-1d
Species: Rattus norvegicus
Database: Enrichr library DrugMatrix
Set type: genes differentially expressed in rat or human cells and tissues after a compound
Resource: https://ntp.niehs.nih.gov/drugmatrix/

Up-regulated or higher (364):
Aadat, Abhd17c, Acaa2, Acadm, Acadvl, Acy1, Adh1c, Adora3, Auh, Aifm1, Akr1a1, Akr1b1, Akr7a3, Akt1, Aldh3a2, Ankmy2, Ankrd13c, Anp32e, Anpep, Anxa1, Anxa5, Apoo, Aqp4, Arhgef7, Arl8b,
Atp1b1, Atp5f1a, Atp5f1c, Atp5mc1, Atp5mc3, Atp6ap2, Atp6v1a, B3GNT1, Bex3, Bmal1, Bpnt1, Btbd1, Btg2, Bzw1, C18h18orf32, C1qc, Ca2, Cavin3, Ccdc47, Ccni, Cd48, Cd74, Cdc50a, Cdh1, Cdk19,
Cebpd, Cert1, Ces1e, Chmp5, Chpt1, Chst10, Cib1, Clcnka, Clp1, Cltc, Cmpk1, Cnn3, Col4a5, Col6a3, Copa, Copb2, Copz1, Cox5a, Cpeb4, Cpt1a, Cryab, Ctla2a, Ctsh, Cxcl12, Cxxc5,
Cycs, Cyp2c11, Dao, Dcakd, Dcxr, Ddc, Ddit4l, Ddx6, Decr1, Depp1, Dhrs3, Dnaja2, Dnajc9, Dnpep, Dusp2, Dync1i2, Eci3, Eef2, Ehhadh, Emc10, Epcam, Ephx2, Ermp1, Esd, Etf1,
Ethe1, Etnk1, Fam91a1, Fat1, Fbln5, Fbxw5, Fgfr2, Fhl2, Fth1, Fundc1, Furin, G6pc1, Gadd45a, Gask1b, Gatm, Gem, Glmp, Glod5, Glyatl2, Gnb1, Gpr21, Gpx3, Grem1, Gspt1, Gsta3,
Gstp1, Gstt3, Gusb, H1f0, Hadh, Hadhb, Hao2, Hdac6, Hif1a, Hipk1, Hk1, Hmgb2, Hmgn1, Hmgn3, Hnrnpm, Hp1bp3, Hprt1, Hrg, Hs1bp3, Hspa4, Hspa5, Hspa8, Hspe1, Ibsp, Id2,
Id3, Igfbp5, Immt, Inpp5f, Ints14, Ipmk, Irf2bpl, Isyna1, Jun, Kank1, Kat2b, Kcna2, Kiaa1191, Pnp, Kmo, L1cam, Lamtor2, Laptm4b, Lcp1, Lig1, LOC100910973, LOC103690178, LOC302085, LOC690109, Lrpap1,
Lrpprc, Ltbp4, Lyplal1, Maf, Mal2, Man2a1, Map4k3, Marchf6, Marcks, Mecom, Mgat3, Mgp, Micos10, Mif, Minpp1, Mpnd, Mrfap1, Mrpl43, Mrps12, Mrps5, Msl2, Mtarc2, Mxd4, Naxd, Ndrg1,
Ndst1, Ndufa3, Ndufb8, Ndufs2, Nfe2l2, Nfib, Nid2, Nit2, Nlgn2, Nr1h4, Nr2f2, Nr2f6, Nrep, Nt5e, Nudt4, Nup155, P4ha1, Pabir1, Pah, Papss1, Pcbp1, Pced1a, Pck1, Pdia3, Pecr,
Per1, Perp, Pgam1, Pgap6, Phb2, Plat, Plau, Plcg1, Plekha1, Plod2, Plpbp, Plpp3, Pmm2, Pnrc1, Podxl, Pole4, Popdc2, Ppfibp1, Ppp1cb, Ppp1r1a, Ppp2cb, Prc1, Prp2, Prr13, Psat1,
Psma1, Psmd11, Psmd2, Ptcd3, Ptpn6, Ptprj, Pxmp4, Pyroxd2, Rab17, Rab29, Rb1, Rbbp7, Rbm8a, Rbp1, Reck, Rere, Rmnd5a, Rnasek, Rnf10, Rnf130, Rnf5, Rpl23, Rpl6, Rps11, Rps8,
Rraga, RT1-Da, Rtl8a, Rybp, S100a1, S100a16, Scoc, Scrn2, Sdcbp, Selenop, Septin2, Septin4, Serbp1, Serp1, Sert1, Sf3b2, Sik1, Slc13a2, Slc16a1, Slc25a25, Slc38a2, Slc38a3, Slc4a4, Smndc1, Smtnl2,
Snw1, Snx2, Snx3, Sod2, Sostdc1, Spcs3, Spp2, Spry1, Sptbn1, Srrm2, Srsf11, Srsf5, St3gal6, Stard7, Stat3, Stk10, Stmn1, Stmp1, Dst, Sumo3, Sypl1, Tacr1, Tagln2, Tbce, Tgoln2,
Thada, Timm13, Tmem176a, Tmem222, Tmem252, Tnfsf12, Tnfsf13, Tns1, Tomm22, Tpm4, Trappc1, Trappc13, Trappc2, Trim28, Tsc22d1, Tsc22d4, Tsen34, Txn1, Txnip, Uba2, Ubl3, Ugdh, UGT1A6, Uhrf2, Umod,
Uqcrc2, Use1, Vdac2, Vegfa, Vmp1, Wbp2, Wdr77, Wls, Zfand6, Zfp36, Zfp36l1, Zfp36l2, Zfx, Zmynd8

Down-regulated or lower (236):
Acaa1b, Acads, Acta2, Agxt2, Ak2, Alad, Aldh6a1, Amacr, Amfr, Ankib1, Ap2m1, Apoe, Araf, As3mt, Aspg, Atp5f1d, Atp5pb, Atp5po, Atp6v0e2, Atp6v1c1, Bckdk, Bkgd, Bri3, Bsg, Calb1,
Calm3, Camk2n1, Cd63, Cdadc1, Cdo1, Ces1c, Chd1l, Ciapin1, Cisd1, Cisd3, Clns1a, Cltrn, Cmbl, Cndp1, Comt, Cope, Copg1, Cox19, Cox7b, Cpne3, Crat, Crtap, Cryz, Csad, Csde1,
Cyp2e1, Dgat2, Dio1, Dnajc15, Dph3, Dpp4, Dpp7, Dusp3, Dusp7, Dynll1, Echdc2, Echs1, Eef1b2, Egf, Eif3h, Enpep, Eps8, Eri1, Exosc4, Fahd1, Fbp1, Fcgrt, Flna, Fmo3, Fuca1,
Fxyd2, Gabarap, Gamt, Gc, Ggh, Gnmt, Gpm6a, Grhpr, Grn, Grpel1, Gss, Gsta2, Gucy1b2, Hoga1, Hpn, Iah1, Idh3g, Igsf11, Ip6k1, Isoc2b, Jagn1, Jtb, Khk, Klc4, Kmt2b,
Kmt5a, Krt7, Lamp2, Ldha, Ldhb, Ldhd, LOC685548, Lrp2, Lyz2, Macrod1, Map2k5, Mapk6, Mbd3, Mkln1, Mmp14, Mpc1, Mpst, Mrpl16, Mrpl27, Mrpl28, Mrpl9, Msrb1, Mvd, Nat8f3, Ncbp1,
Ndufa5, Ndufb7, Ndufs7, Nedd8, Nherf1, Nit1, Nme2, Nomo1, Npc2, Nsa2, Ntmt1, Odc1, Osgin1, P4hb, Palm2akap2, Pdk2, Pdzk1ip1, Pfdn1, Pfdn5, Pitpnb, Pkig, Pklr, Plaat3, Ppp1cc, Prdx2,
Prelid1, Prodh2, Prph, Prss8, Psmb3, Psmc1, Psmc2, Psmd6, Pth2r, PTHR1, Pts, Pttg1ip, Rack1, Rbis, Retsat, RGD1564906, RGD1565157, Rhoa, Rnls, Rpl10, Rpl10a, Rpl12, Rpl29, Rpl32, Rpl35a,
Rpl39, Rps10, Rps15, Rps17, Rps19, Rps20, Rps3a, Rpsa, Rreb1, S100a4, Sat2, Scnm1, Sdc2, Sdf4, Sdhd, Sfrp2, Sft2d2, Sirt7, Skap2, Slc22a12, Slc22a18, Slc22a2, Slc25a10, Slc25a3, Slc25a30,
Slc35b4, Slc37a4, Slc7a12, Slc7a7, Slco1a1, Smad5, Sod1, Src, Sult1a1, Tbca, Tcp1, Tff3, Tfrc, Thoc5, Timm17a, Tmbim6, Tmed7, Tmed9, Tmem205, Tmem256, Tmlhe, Tpt1, Trappc6a, Uap1l1, Uckl1,
Urod, Usp3, Vim, Vkorc1, Vps25, Wdfy1, Xylb, Yrdc, Ywhag, Zbtb7a, Zeb1
